mepenzolate bromide
Homo sapiens, DSigDB

Evidence: expression signature from Connectivity Map microarrays

Down in PC3 cells (7):
- MAP4 (microtubule associated protein 4)
- WNK1 (WNK lysine deficient protein kinase 1)
- GINS4 (GINS complex subunit 4)
- MET (MET proto-oncogene, receptor tyrosine kinase)
- NFAT5 (nuclear factor of activated T cells 5)
- GNL3L (G protein nucleolar 3 like)
- LINC00273 (long independently transcribed non-coding RNA 273)
